# acute myocardial infarction DOID-9408 mouse GSE775 sample 1004

Organism: Mus musculus
Source: Enrichr library Disease Perturbations from GEO
Set type: genes differentially expressed in disease samples or models against controls
Resource: http://www.ncbi.nlm.nih.gov/geo/

Up-regulated or higher (301):
Acta1, Actb, Actc1, Actg1, Actn1, Actr2, Actr3, Adam9, Ahnak, Akr1a1, Akr1b8, Angptl2, Ankrd1, Anxa1, Anxa2, Anxa5, Aopep, Apoe, App, Arf1, Arhgdia, Arhgdib, Arl6ip1, Arpc1b, Arpc2,
Arpc3, Arpc4, Atox1, Atp1b3, Atp6v0c, Atxn10, Azin1, B2m, Basp1, Bgn, C1qa, C1qc, C3, C4a, Calm1, Calm2, Calu, Capns1, Casq1, Cbfb, Ccl8, Ccl9, Ccn2, Cd14, Cd53,
Cd63, Cd74, Cd81, Cd93, Cd99, Cebpa, Cebpd, Cfl1, Chpf, Clic1, Cltc, Clu, Cnn3, Col15a1, Col1a1, Col1a2, Col3a1, Col4a1, Col4a2, Col5a1, Col5a2, Col6a1, Col6a2, Col6a3, Col8a1,
Comt, Copa, Crip1, Crtap, Csrp2, Csrp3, Cst3, Cstb, Ctps1, Ctsb, Ctsd, Ctsl, Ctss, Cyb5r3, Dcn, Dnaaf10, Dstn, Dusp1, Dynll1, Eef1a1, Eln, Emp1, Emp3, Eno1b, Esd,
F2r, Fbln2, Fbn1, Fhl1, Fkbp1a, Fkbp5, Fn1, Fndc1, Fstl1, Ftl1-ps2, Gapdh, Gm11353, Gm11847, Gnai2, Gnai3, Gpx3, H2-D1, H2-K1, H2-K2, H2-Q7, H2ac6, H3f3b, Hif1a, Hmgn1, Hmox1,
Hp, Dap, Ier3, Ifitm3, Igkv6-23, Islr, Itgb1, Itm2c, Jund, Kdelr3, Klf6, Lamp1, Laptm4a, Laptm5, Ldha, Lgals1, Lgals3, Lgmn, Lilrb4b, Lmna, Lox, Lrp1, Lrrc59, Lsp1, Ltbp4,
Lum, Ly6a, Ly6c1, Ly6e, Lyz2, Mfap5, Mfge8, Mgp, Mmp14, Morf4l2, Msn, Mt1, Mt2, Mthfs, Myadm, Mybpc3, Myh7, Myh9, Myl12a, Myl12b, Myl2, Npc2, Nppa, Nppb, Nrap,
Nucleolin, Osmr, Pabpc1, Pcolce, Pkm, Plac8, Plat, Plec, Plin2, Plk2, Plk3, Plp2, Pltp, Postn, Ppia, Ppib, Ppic, Prnp, Psma3, Ptgis, Ptma, Ptms, Pttg1ip, Rac1, Rack1,
Rbm3, Rbp1, Rcan1, Rela, Rhoc, Rnasek, Rpl10, Rpl10a, Rpl13, Rpl19, Rpl27a, Rpl3, Rpl34, Rpl37a, Rpl41, Rpl5, Rpl7, Rplp0, Rplp1, Rps10, Rps11, Rps15a, Rps16-ps2, Rps18-ps6, Rps19,
Rps23, Rps24, Rps26, Rps27a, Rps28, Rps3, Rps5, Rps6, Rtn4, S100a10, S100a11, S100a13, S100a4, S100a6, Saa3, Scx, Sec61a1, Selenof, Septin7, Serp1, Serpina3n, Serpinb6a, Serpine1, Serpine2, Serpinf1,
Serping1, Serpinh1, Sfrp2, Spp1, Sh3bgrl, Shisa5, Shroom3, Snrpb, Sod3, Sparc, Sparcl1, Sprr1a, Sqstm1, Ssr3, Surf4, Svil, Tagln, Tagln2, Thbs1, Timp1, Tmem119, Tmem165, Tmem176b, Tmem38b, Tmod3,
Tmsb10, Tmsb4x, Tnnc1, Tpm4, Tpt1, Trim28, Tspan9, Tspo, Tuba1a, Tuba1b, Tuba1c, Tubb2a, Tubb5, Tubb6, Txn1, Tyrobp, Ubb, Uchl1, Uck2, Ugdh, Ugt1a10, Vcan, Vkorc1, Xirp1, Ywhaz,
Zwint

Down-regulated or lower (299):
2310061I04Rik, Abcc9, Acaa2, Acadl, Acadm, Acot13, Acsl1, Acyp2, Aifm1, Ak1, Alad, Alas1, Amd2, Ank, Ap4s1, Apip, Art1, Atp2a2, Atp5f1a, Atp5f1e, Atp5mj, Atp5mk, Atp5pf, Atp5po, Atp6v1g1,
BC004004, Bckdha, Bckdhb, Bsg, Bzw2, Ca14, Cavin2, Ccng1, Cd59a, Cdh2, Ces1d, Chchd10, Chchd3, Chchd7, Chpt1, Cisd1, Ckm, Ckmt2, Cmbl, Cops6, Coq10a, Coq7, Coq9, Cox17, Cox5b,
Cox6a2, Cox7a1, Cox7a2, Cox7a2l, Cox7b, Cox7c, Cox8b, Cpt2, Crat, Crip2, Cs, Csde1, Scp2, Decr1, Dlst, Dscaml1, Dsp, Dynll2, Ech1, Echs1, Eci1, Eci2, Eef1a2, Efnb3, Egln1,
Eif1, Eif4a2, Eno3, Ephx2, Etfa, Etfb, Etfdh, Fah, Fars2, Fastk, Fdx1, Fh1, Fhl2, Fhod3, Fkbp4, Fmc1, Gatd3a, Gdpd3, Ginm1, Glrx3, Cycs, Gm10221, GM19558, Gng5, Gpam,
Gpc1, Grcc10, Gsk3a, Gsn, Gstk1, Gstp1, Hadh, Hadhb, Hba-a1, Hba-a2, Hbb-b1, Hbb-b2, Hccs, Herpud1, Hibadh, Higd2a, Hint2, Hk2, Hmgb3, Hopx, Hrc, Hsd17b10, Hsd17b4, Hsdl2, Hspa9,
Hspd1, Hspe1, Idh2, Idh3g, Ift81, Il10rb, Immp1l, Isca1, Isoc1, Bri3, Ivns1abp, Kdg4, Kmt5a, Lclat1, Ldb3, Ldhb, Dld, Lmo7, Lpin1, Lpl, Lrpprc, Maf1, Map1lc3a, Marchf6, Mb,
Mcee, Mdh2, Mgst3, Micos10, Mlf1, Mmut, Mpc2, Mrpl12, Mrpl16, Mrpl18, Mrpl23, Mrpl28, Mrpl30, Mrpl4, Mrpl51, Mrps21, Myh6, Myl3, Myzap, Nampt, Napa, Ndrg2, Ndufa11, Ndufa13, Ndufa2,
Ndufa3, Ndufa5, Ndufa6, Ndufa7, Ndufa8, Ndufa9, Ndufab1, Ndufb10, Ndufb11, Ndufb2, Ndufb3, Ndufb5, Ndufb6, Ndufb7, Ndufb8, Ndufb9, Ndufc1, Ndufs1, Ndufs2, Ndufs3, Ndufs5, Ndufs6, Ndufv1, Ndufv2, Ndufv3,
Nek7, Nipsnap2, Nnt, Nop10, Npc1, Nrdc, Oaz1-ps, Ogdh, Oxct1, Pabpc4, Pah, Pdcd5, Pdha1, Pdhb, Pdk4, Pdrg1, Pfkm, Pgam2, Pgm2, Phb1, Phyh, Pkig, Plekhb2, Pnpla2, Polr2f,
Ppif, Pptc7, Prdx3, Prdx5, Prkar1a, Ptcd3, Ptgds, Ptp4a3, Pxmp2, Pygm, Rab12, Rbm38, Reep5, Rnaset2a, Rnf11, Romo1, Rps17, Ryr2, Samm50, Sar1b, Saraf, Schip1, Sdha, Sdhb, Sdhc,
Sdhd, Sesn1, Sgca, Slc12a7, Slc25a11, Slc25a20, Slc25a39, Slc25a4, Slc2a4, Slc4a3, Slirp, Smdt1, Sod2, Sspn, Sucla2, Suclg1, Suclg2, Tango2, Tcea3, Timm17a, Timm23, Tle5, Tmed4, Tmem126a, Tmem205,
Tmem223, Tmx2, Tnni3, Tnnt2, Tomm5, Tomm7, Trp53inp2, Tsc22d1, Tuba4a, Twf2, Ubc, Ube2b, Uqcc1, Uqcc2, Uqcr10, Uqcr11, Uqcrb, Uqcrc1, Uqcrc2, Uqcrh, Uqcrq, Vdac3, Vegfb, Ybx1

Study: GSE775
